Organism: Homo sapiens
Source: Harmonizome dataset CMAP Signatures of Differentially Expressed Genes for Small Molecules
Set type: small molecule perturbation
Association: gene-small molecule associations by differential expression of gene following small molecule perturbation
Measurement: gene expression by microarray

Increased expression (98):
AAMDC ACAA2 AGBL3 AKAP5 ANGPTL2 ASIC1 B4GALT6 BIRC7 BRS3 BTBD18 BTN3A2 CADM1 CCL13 CD248 CDKL1 CEACAM7 CFH CHRNA6 CLTA CNKSR2 COPG2IT1 CREBZF CST4 DGCR5 DKK3
DLX2 DNAAF1 ERAP1 ESR2 EYA3 EZH1 FAAH FBXW4P1 FXYD2 GALC GOLGA6A GP6 GPR135 GRK3 GRM7 HAL HCAR3 HUWE1 IL36RN IL5RA IQCC ITGB1 JUND KLHL22 KRTAP9-9
LDHC LPA MAPK8IP3 MC2R MDM2 MYEF2 NF1 NTRK2 OAS1 PCDHGA10 PF4 PGAP3 PLD1 PLVAP PML POM121L2 PPFIBP2 PRB4 PSG6 PTAFR PVT1 RAB11B RASAL2 REEP2 RIN3
RIPOR2 SCN10A SEMA4F SHMT1 SLC18A2 SLC5A1 SPDEF SRSF7 SSX7 STAB1 STAT3 TBX6 TESMIN TIMM8A TMEM144 TP53I11 TRAF3IP3 TRAPPC9 TRPM8 TTYH1 VWA5A WNT3 ZNF154

Decreased expression (100):
ABCA3, ACSS3, AKR1B10, ANP32A-IT1, ANXA10, ANXA2P1, APOBEC2, ATG10, B3GALT4, C3, CAMKMT, CBL, CD34, CHST8, CIDEC, CLEC4E, COPZ2, CORO2A, CUZD1, CYP17A1, CYTH3, DBNDD1, DGKE, DMTN, DNM3,
DRC4, DSPP, EGFL7, ENOX1, ERCC4, ETS1, FAM110B, FKBP5, FSHB, GK3, GNG3, GPNMB, GPR75, GUSBP3, H3C3, H3C8, H4C2, HOXC8, IL33, IPO8, ITIH2, KCNB1, KLHL25, LGALS4, LIMD2,
LOC729164, LPAR3, LRP4, LSM14B, MAL, MAP2, MARK1, MDM4, MEFV, MINDY2, MMP10, MUM1, MVD, NEUROD1, NHEJ1, NTNG1, OLFML2B, OVGP1, PACC1, PAK1, PAQR5, PAX9, POLH, PRAF2, PRB3,
PREX2, PSORS1C1, PTK6, PWAR5, RPH3A, SCML2, SLC16A6, SLC25A21, SLC2A9, SLC9A7, SPINK2, TAGLN3, TCEAL2, TET3, TOR4A, ZFP30, ZNF155, ZNF214, ZNF215, ZNF222, ZNF225, ZNF334, ZNF480, ZNF76, ZXDB

Gene list: tinidazole-3813
